CRCGN016_MCF10A.TP53.M_24H:I01
Homo sapiens, Harmonizome dataset Carcinogenome Chemical Perturbation Carcinogenicity Signatures

methoxychlor 100.97 um perturbation at 24 h in MCF10A.TP53.M (Carcinogenome)

Set type: small molecule perturbation
Association: gene-small molecule perturbation associations by differential expression of gene following small molecule perturbation
Measurement: gene expression by L1000 assay

Increased expression (8):
- TSEN2 (tRNA splicing endonuclease subunit 2)
- BACE2 (beta-secretase 2)
- SPAG4 (sperm associated antigen 4)
- SATB1 (SATB homeobox 1)
- SLC25A13 (solute carrier family 25 member 13)
- MRPS2 (mitochondrial ribosomal protein S2)
- GTF2E2 (general transcription factor IIE subunit 2)
- PLEKHJ1 (pleckstrin homology domain containing J1)

Decreased expression (19):
MSMO1, HMGCS1, HMGCR, STXBP2, DECR1, DCK, MVD, ALDOC, INSIG1, SLC2A6, IDI1, SQLE, SOAT2, TCEA2, NSDHL, ECH1, PPIC, OCLN, OSTF1
